Organism: Homo sapiens
Source: Enrichr library LINCS L1000 Chem Pert
Set type: genes differentially expressed after treatment with a drug or compound
Resource: https://clue.io/

Up-regulated or higher (195):
NPC2, NOP53, CD9, HBP1, ADH1B, RAMP1, H2BC5, APOD, RB1CC1, EPAS1, WDR13, SPSB3, PNRC1, TNFSF10, GCC2, TUBA1A, LRP10, C1RL, ERBB2, SERPINF1, FAXDC2, FABP4, EFNA1, LXN, MICAL1,
FOXO1, DHRS3, SERPINA3, DDAH2, EFEMP1, POLD4, BNIP3L, GUSBP3, SERINC1, IFITM1, CITED2, PPL, GABARAPL1, CXCR4, IGFBP7, CELF2, IL6ST, CREBL2, IRS2, TXNIP, KLHL21, TIMP2, SC5D, TFPI2, HSD17B11,
NAV2, RBKS, CDIPT, GRAMD1C, TSC22D3, CHIC2, DUSP1, H2AC6, ANK3, GPX4, PIK3IP1, CD59, SDCBP, DIAPH2, KDM5B, CCNG2, PTK2B, EPS8, RNASE4, FOXN3, SLC1A1, AKAP13, HLA-DQA1, MGP, ANKRD36B,
LBH, FOXO4, IGBP1, C14orf132, LTBP1, TPP1, SLC7A7, SIK1, DYNLT3, DEPP1, FOLR1, KLHL24, HECA, IDS, SH3BGRL, ST6GALNAC2, PLAAT3, EGFR, F2R, GPX3, SQSTM1, PLIN2, CBLB, MYO6, NPC1,
ATP9A, RASGRP1, FHL1, CALCOCO2, GULP1, SGK1, PER1, WDTC1, SLC24A3, RBPMS, ERBB3, FN1, ZBTB16, VNN1, CFD, PAPSS2, KLF9, KDM3A, RAB5B, WIPI1, TFPI, ABCC3, GSN, SOD2, SYNE2,
GRN, MGLL, GHR, CFLAR, SORBS1, TMEM140, GOLGB1, SELENOP, PDCD4, MAF, MARCHF2, SLC35E2B, CDKN1B, YPEL5, N4BP2L1, CST1, PXDC1, STAG2, SESN1, FZD7, FOXO3, CDK19, ZNF277, SOX4, CALCOCO1,
RETREG2, DCN, PINK1, RAB9A, MAOA, CRIP1, RARRES1, SAT1, WDR45, RGCC, AREG, GPNMB, C7, GBP2, LEPROT, MT1M, RIOK3, RPS6KA2, HPGD, CAMLG, CEACAM6, TCEAL4, HLA-E, CHI3L1, VAT1,
TGFBR3, NDRG1, AKR1C2, BTG1, GAA, OPTN, NUPR1, FEZ1, GLUL, NMRK1, KCNMA1, TMT1A, TP53I3, DARS1, SFRP1, RAB13, LAMP2, NT5E, NEAT1, RRAGC

Down-regulated or lower (141):
ABCE1 ABCF2 ANPEP ASNS ASS1 ATP1B1 ATP5MC1 BAG2 C1QBP CBFB CCNE2 CCT2 CCT5 CD320 CDC25A CDC6 CDK4 CSE1L CTPS1 CXCL8 CYCS DKC1 DSCC1 DTL DUT
EEF1E1 EIF4EBP1 ELOVL6 EMG1 ENC1 ENO1 EXO1 EXT1 EZH2 FEN1 FOSL1 GINS1 GINS2 GLIPR1 GRIA2 HBEGF HNRNPAB HPRT1 HSPA14 HSPA1A HSPA9 HSPD1 HSPH1 IARS1 IFI44
ILF2 KIF20A LAPTM4B LBR LGALS3BP LMNB1 LMNB2 LRP8 LRRC59 LYN MAD2L1 MAK16 MARS1 MCM10 MCM2 MCM3 MCM4 MCM5 MCM6 MRPL12 MRPS12 MRTO4 MTHFD2 MYBL2 MYCBP
NME1 NOLC1 NOP16 NOP56 NPM3 NUP205 PAICS PAK1IP1 PARP2 PBK PCLAF PCNA PDIA4 PDSS1 PFAS PHGDH PHLDA1 PHLDA2 PNP POLR3G POLR3K PPIF PRKCA PRMT1 PRPS1
PSAT1 PSMD1 PSPH PUM3 PUS7 RANBP1 RFC3 RFC4 RFC5 RRM2 RRS1 RUVBL1 S100A2 SCARB1 SDC1 SDF2L1 SEC23B SEH1L SKP2 SMC1A SNRPD1 SRM SRSF3 SRSF7 SUB1
SYNCRIP TFDP1 TFRC TIMELESS TIMM9 TK1 TMPO TRA2B TRIP13 TRMT11 TYMS UBE2N UCHL5 VRK1 WDR12 ZWINT

Gene set: LJP005 MCF10A 24H-GDC-0980-10
